Organism: Homo sapiens
Source: Enrichr library LINCS L1000 Chem Pert
Set type: genes differentially expressed after treatment with a drug or compound
Resource: https://clue.io/

Up-regulated or higher (162):
PSG3, GMNN, NRXN2, KLHL9, NPTN, RPA1, POU3F2, TOMM34, ANK2, TADA3, HUNK, XPNPEP1, MAGI1, TNFRSF25, KDM6A, ATP1B1, PLXNB2, NPEPL1, HACL2, KHDRBS3, RBKS, DTNB, WASHC3, ATF1, ZFAND5,
WSB2, GATA1, ITGA10, PID1, PTPN13, WFDC8, CMAS, HLA-DRA, FBXO21, NPHS1, PPID, PGAM1, PRDM2, KCNA2, TAPBPL, PCNA, TJAP1, OSBPL7, GAPDH, KCNF1, KRAS, KCNQ1, WSB1, IL16, COX7A2,
ITCH, PRKD3, SNX11, ST8SIA2, FASTKD5, ZBTB24, ARHGEF12, KDM4A, ACTL6A, PRY, PLCE1, ECPAS, ACAA2, KCNS3, DIPK2B, NR4A2, PHC1, TGFBR2, WNT7A, KIR2DS5, NFIB, CXCR5, RASA1, ETF1, KAZN,
ATP6V0E1, SPICE1, UBR7, AMPH, KAT7, ID4, COPS7B, API5, BTF3P11, APMAP, TRAPPC6A, PRPF18, LHX1, SMC3, HERPUD1, AOX1, YIPF1, IDS, IGHM, IREB2, CPD, IMPG1, LRP3, ZCCHC24, REEP4,
ITGA2B, NRG1, TMEM230, CTNNAL1, BNIP3, IGFALS, INO80B, ETS1, ANK1, RPAIN, MAT2A, UGDH, LMX1B, SERPINA6, PRPF4, PTMA, TAF1D, MPZL1, SYNRG, PATJ, MARS1, IPO7, SIGLEC8, USP15, HUS1,
KATNA1, CDC42EP1, RREB1, MTF2, MOG, NPHS2, ITSN1, NRIP3, KIAA0319L, ABCB6, PAX4, CDC14B, IL22RA1, IGHMBP2, OR10J1, ELOVL6, NPRL3, MAPK14, KCNS1, TM9SF1, HMOX1, CEP76, ACTL7A, KLK10, ENPP1,
ZNF33B, NR3C1, NPM3, CNOT4, KIAA0894, GUF1, POU4F2, PLEKHH3, PKLR, CYP2E1, NPM1, LRTM1

Down-regulated or lower (85):
ACSBG1, ADCY2, ADSS2, AKR1C1, ARHGAP25, ARMH3, ARPP19, ASMTL-AS1, ATP4A, B4GALT3, BABAM2, BBX, BLNK, BLOC1S1, BTNL3, C6orf62, CACNB1, CALCOCO1, CCL18, CCNF, CD6, CDH2, CEP135, CEP83, CGREF1,
CHD4, CHD7, CLDN7, COL8A1, CPS1, CPS1-IT1, CREBBP, CREBZF, CSH1, CSNK2A1, CSTF1, CYB5R4, CYP51A1, DENR, DEPDC1, DEPDC5, DHRS2, DHRS7B, DKK3, DNAL4, DOK4, DPM3, EDNRB, EHD1, EHMT1,
EPHA7, ESRRA, FAM215A, GFI1B, GGA1, GH1, GOLGB1, GPATCH8, HDLBP, HHEX, HLF, HSD17B12, ILK, JMJD6, KDELR2, KLF3-AS1, MAST2, MYDGF, NTRK2, NXT1, PRB1, PSMC6, PTK2B, PUM2, PVRIG,
REX1BD, RFNG, SIRT5, SLC14A2, SSBP2, ST3GAL5, TOR1A, WIPI1, XBP1, ZNF287

Gene list: CPC002 HA1E 24H-cilostamide-10.0
